Organism: Homo sapiens
Source: Enrichr library LINCS L1000 Chem Pert
Set type: genes differentially expressed after treatment with a drug or compound
Resource: https://clue.io/

Up-regulated or higher (83):
- RAP1GAP (RAP1 GTPase activating protein)
- DCAF11 (DDB1 and CUL4 associated factor 11)
- CLEC11A (C-type lectin domain containing 11A)
- HLF (HLF transcription factor, PAR bZIP family member)
- IFT122 (intraflagellar transport 122)
- NRIP3 (nuclear receptor interacting protein 3)
- AKR1C3 (aldo-keto reductase family 1 member C3)
- PDGFRA (platelet derived growth factor receptor alpha)
- ACOX1 (acyl-CoA oxidase 1)
- ELK4 (ETS transcription factor ELK4)
- PTN (pleiotrophin)
- GHR (growth hormone receptor)
- AASS (aminoadipate-semialdehyde synthase)
- GRN (granulin precursor)
- APOOL (apolipoprotein O like)
- BAX (BCL2 associated X, apoptosis regulator)
- CD164 (CD164 molecule)
- GUCY1B2 (guanylate cyclase 1 soluble subunit beta 2 (pseudogene))
- LAMB1 (laminin subunit beta 1)
- APOE (apolipoprotein E)
- ZNF132 (zinc finger protein 132)
- DSP (desmoplakin)
- GNAT1 (G protein subunit alpha transducin 1)
- BIRC2 (baculoviral IAP repeat containing 2)
- ITCH (itchy E3 ubiquitin protein ligase)
- WASHC3 (WASH complex subunit 3)
- PARD3 (par-3 family cell polarity regulator)
- TLCD3A (TLC domain containing 3A)
- ATXN3 (ataxin 3)
- TBC1D1 (TBC1 domain family member 1)
- PHKA1 (phosphorylase kinase regulatory subunit alpha 1)
- GPHN (gephyrin)
- FERMT2 (FERM domain containing kindlin 2)
- CILP (cartilage intermediate layer protein)
- CYP1A2 (cytochrome P450 family 1 subfamily A member 2)
- JUN (Jun proto-oncogene, AP-1 transcription factor subunit)
- CEP76 (centrosomal protein 76)
- GTF2H3 (general transcription factor IIH subunit 3)
- MLEC (malectin)
- ERAL1 (Era like 12S mitochondrial rRNA chaperone 1)
- CD3E (CD3 epsilon subunit of T-cell receptor complex)
- ARHGEF3 (Rho guanine nucleotide exchange factor 3)
- ABCA4 (ATP binding cassette subfamily A member 4)
- DNASE1L2 (deoxyribonuclease 1 like 2)
- HNRNPA3 (heterogeneous nuclear ribonucleoprotein A3)
- SYNRG (synergin gamma)
- RNH1 (ribonuclease/angiogenin inhibitor 1)
- KLHL26 (kelch like family member 26)
- SCRN1 (secernin 1)
- APC2 (APC regulator of Wnt signaling pathway 2)
- ATXN2L (ataxin 2 like)
- ZWINT (ZW10 interacting kinetochore protein)
- RHOV (ras homolog family member V)
- PDIA5 (protein disulfide isomerase family A member 5)
- BCL6 (BCL6 transcription repressor)
- IL27RA (interleukin 27 receptor subunit alpha)
- NKAPD1 (NKAP domain containing 1)
- CPD (carboxypeptidase D)
- GUCY1B1 (guanylate cyclase 1 soluble subunit beta 1)
- FGFR3 (fibroblast growth factor receptor 3)
- DLG1 (discs large MAGUK scaffold protein 1)
- CAPRIN1 (cell cycle associated protein 1)
- ZNF821 (zinc finger protein 821)
- KIF5C (kinesin family member 5C)
- APC (APC regulator of Wnt signaling pathway)
- TDRD3 (tudor domain containing 3)
- KLHL20 (kelch like family member 20)
- IFNW1 (interferon omega 1)
- GADD45B (growth arrest and DNA damage inducible beta)
- ANO10 (anoctamin 10)
- KIR2DS5 (killer cell immunoglobulin like receptor, two Ig domains and short cytoplasmic tail 5)
- CNOT4 (CCR4-NOT transcription complex subunit 4)
- ADH5 (alcohol dehydrogenase 5 (class III), chi polypeptide)
- UBR7 (ubiquitin protein ligase E3 component n-recognin 7)
- COPZ2 (coat protein complex I subunit zeta 2)
- CD300A (CD300a molecule)
- USP15 (ubiquitin specific peptidase 15)
- ASMTL (acetylserotonin O-methyltransferase like)
- PLS1 (plastin 1)
- FLJ42627 (uncharacterized LOC645644)
- PLCE1 (phospholipase C epsilon 1)
- KHDRBS1 (KH RNA binding domain containing, signal transduction associated 1)
- TCP11L1 (t-complex 11 like 1)

Down-regulated or lower (32):
AGL AOX1 API5 ARHGAP25 BABAM2 BCAT1 CDHR1 CTRB2 DAXX DDR1 DDX3X EPHA3 ERBIN FAT1 FN1 GTF2E2 HROB LYRM1 MAPKAPK2 NOP14-AS1 PTPN1 RECK RPN1 TERF2IP ZNF783
ZNF79 ZNHIT2 ZNHIT6 ZSCAN12 ZSCAN16 ZYX ZZEF1

Gene list: CPC012 HA1E 6H-BRD-K35004659-10.0
